DRD2
Homo sapiens, Harmonizome dataset LINCS L1000 CMAP CRISPR Knockout Consensus Signatures

dopamine receptor D2. This gene encodes the D2 subtype of the dopamine receptor. This G-protein coupled receptor inhibits adenylyl cyclase activity. A missense mutation in this gene causes myoclonus dystonia; other mutations have been associated with schizophrenia. Alternative splicing of this gene results in two transcript variants encoding different isoforms. A third variant has been described, but it has not been determined whether this form is normal or due to aberrant splicing. [provided by RefSeq, Jul 2008] (NCBI Entrez Gene Database, 1813)

Link: https://ncbi.nlm.nih.gov/gene/1813
Set type: gene perturbation
Association: gene-gene associations by differential expression of gene A following perturbation of gene B
Measurement: gene expression by L1000 assay

Increased expression (249):
CHAC1, MAGEA3, MBOAT7, SLC26A2, ATF3, SFRP1, BMP2, ASNS, RHOBTB3, G0S2, HERPUD1, MGLL, FIS1, GPM6B, GULP1, NUDT9, ALDH2, SPINK1, CRISP3, ID1, MAGEA12, HMGCS2, MECOM, NRCAM, ANO10,
SLC38A1, ANXA3, PFKM, EIF6, GAS7, DHRS2, ANKRD11, IL1R1, ADD3, FABP7, CAV1, FZD6, MMP1, GNA11, CAPRIN2, DDIT3, KRAS, RXYLT1, PLBD1, WARS1, ANKRD28, PDZD2, SRPK2, RALBP1, SSX1,
WASHC4, EGR1, SLC38A2, GBP2, BRD4, CXCL8, CSGALNACT1, LEF1, S100P, PTCH1, PLEKHA5, CDC20, DDX21, GAS6, PRKAR2B, HSPA1A, STC2, FKBP11, ERAP2, ID3, MAGEA1, PAPSS1, STAT3, CSRP3, NCOA1,
FGFR1, HMGA1, LEPROT, ARMCX2, CRISPLD2, MDK, CKAP4, BMP4, LRRC17, ZC2HC1A, ATF4, KLF5, ANXA11, ZEB1, RRAGD, HK1, USO1, PITX3, CSRP2, PRSS3, COL1A2, DNAJC6, NBPF10, MB, SLIT2,
EFNB2, DYNLL1, LCN2, CLGN, SST, MAGEA4, H1-0, CLC, FRMD4A, ASS1, GPC3, VNN1, SOX17, CHI3L1, PDHA1, SLC18A1, DDR2, PXDN, CNTN1, ITGA6, PGGHG, SARS1, DLX5, RAB5A, TUBB6,
DYNC1LI2, RIOX2, PFKL, LTA4H, PDLIM4, TPTE, VPS35, FLRT3, TMBIM1, ANXA1, TMEM260, CCN2, EHHADH, IRS2, SERPINB8, LYPD1, PEG10, XIC, ASRGL1, TICAM1, SLC7A1, CIAO3, COL6A1, TMT1A, CDA,
EIF5B, PDGFRA, PCDH9, CRYBG3, WLS, SYNE3, TM9SF3, KLK11, GLG1, BTG1, RFC5, TSPAN13, PLK2, ZFP36L2, HYOU1, MAP2K2, ODC1, FAM111A, TRIB3, SND1, NPTX1, NAV3, MT1M, TP53I3, CREB1,
MCM7, PCMTD2, CORO2B, SERHL2, MLXIP, GALNT3, PDCD6IP, AFF1, COL9A2, SMARCC2, PTN, PIEZO1, SEMA3C, SGCE, ATG101, MAGEA10, ZSCAN18, GPRC5B, HECA, APOB, MZB1, KCNK12, FNDC3B, DNMBP, CPM,
DKK1, ABCA5, L1CAM, SEC14L1, RNF24, NUDT4, OLFM4, FOXF2, ALDH3B2, HSD17B2, TFRC, NKTR, MYLK, ACO1, ATP1B3, DSP, MED1, XPNPEP1, FAM107A, CACNA1A, ROBO1, RTL8C, CCL20, MYC, CYBA,
PSAT1, CAMTA2, VCL, MYOF, TULP3, MARS1, WNT5B, PPIF, PKIA, KRT18, ZMIZ1, CPD, MPP1, KMT5B, UPF2, VTCN1, GLRX2, ITPR3, UPF3B, MET, FBN1, SEH1L, ADAMTS1, MAP4K4

Decreased expression (249):
LSM5, HOPX, COG7, AQP3, PCNA, CTSH, TOX3, GUSBP3, CCL19, MUC5B, PDLIM3, HSD17B6, DCLK1, IGFBP2, CRIP1, RBPMS, LGALS13, CEACAM5, CXCL14, HS2ST1, TNC, PAPSS2, RNF125, RBM3, ANOS1,
LYZ, DEGS1, IFI6, METRN, TFF1, CYP2B6, SRC, RARRES1, RGCC, CELSR1, LITAF, CEACAM6, HMGCS1, NPIPB3, TXLNA, CSTA, SLC39A8, BBOX1, MARCKSL1, AHR, THBS2, RAMP1, MAP7, ACOX2, NR2F1,
PCLAF, CD200, COXFA4L2, BPHL, SLC44A4, HPGD, CASP2, PON3, NSDHL, LRRC37A3, HSD17B7, CETN2, ATP8B1, CST6, PIP, REL, PTGS2, SSR3, EIF2S3, ZNF652, TIMP3, ADORA2B, NVL, S100A2, TYROBP,
GNA14, SLC22A3, AQP1, CD69, ENPP2, SLC27A2, CTNNB1, FCGR2B, STOM, SAMSN1, CD36, PMP22, DCTN6, SFTPC, PLN, CLN5, WDR7, RAPGEF5, SLC34A2, CCL21, COL10A1, SERPINF1, DNAJC12, MX2, SLC15A2,
AGTR1, CD93, NDUFAB1, NAIP, ALOX5AP, KCNK5, RNF128, GPX2, LY6E, MAGT1, CX3CR1, TMEM14A, GNE, CP, DOCK10, PCSK1N, HBB, MSMO1, ARHGDIB, RAPSN, CASP7, CYB5A, MED6, WT1, IL18,
DMBT1, SNRPE, HS3ST1, PRRG4, MAP3K8, EDNRB, MALL, THBD, RHOA, NXT2, COXFA4, ZEB2, DHFR, NIP7, SLC17A3, ACTA2, TRIM16, ADH1B, GLUL, POLE3, PRPS2, ZNF160, NAT1, GZMK, ITM2A,
ZDHHC4, TRMT2B, CYCS, ITGB2, WFDC1, GTF2H3, F8, FCER1G, ZCCHC10, CDH6, LPCAT1, CST7, CCL5, ALDH3A2, ABCC3, HSD11B1, CTSW, ESR1, ADAM28, A2M, RGS10, C7, CD14, ZNF721, BPIFA1,
CXCL13, BCL2A1, MPHOSPH8, FCGBP, MS4A1, SNRPD1, MMP9, RPL36, RNGTT, KCNMB1, SLC1A1, EPS8, NDNF, CEACAM1, ERMP1, HIP1, IL10RB, CLEC5A, SERPINB9, RTN1, HCK, ACYP2, C1QB, C1QA, SLC47A1,
CPA3, EOGT, TCF7, PSMA2, SLC6A8, ZNF264, SEPTIN7, PLEK, GPR183, THBS1, YEATS4, RGS1, KCNE4, PRR11, ENO2, ZNF44, HNMT, SPINK2, GCH1, C4BPA, GCK, TRA2A, CYP1A2, GUCY1B1, KCNS3,
ACADSB, SIGLEC1, FCGR2A, ATP5F1E, TSPAN1, AOC3, RRAS2, KIT, IL1RN, POLR1D, EZR, GMFG, NFKB2, DDT, OAS3, RBBP5, TMEM47, SPARC, NKG7, UQCRC2, FECH, TXNL1, CST1, PHC3
